Gene set: Edoxaban (tosylate monohydrate)_NCI-H1792
Species: Homo sapiens
Database: Harmonizome dataset Tahoe Therapeutics Tahoe 100M Perturbation Atlas
Description: Edoxaban (tosylate monohydrate) perturbation in NCI-H1792 cell line (Tahoe Therapeutics)
Set type: drug perturbation
Association: gene-drug perturbation associations by differential expression of gene following drug perturbation
Measurement: gene expression by RNA-seq

Increased expression (100):
- AKAP12 (A-kinase anchoring protein 12)
- PDE4D (phosphodiesterase 4D)
- NAMPT (nicotinamide phosphoribosyltransferase)
- FAM13A (family with sequence similarity 13 member A)
- FNDC3B (fibronectin type III domain containing 3B)
- MYH9 (myosin heavy chain 9)
- PRELID2 (PRELI domain containing 2)
- ITPR1 (inositol 1,4,5-trisphosphate receptor type 1)
- ATP13A3 (ATPase 13A3)
- HMGA2 (high mobility group AT-hook 2)
- FN1 (fibronectin 1)
- TRIO (trio Rho guanine nucleotide exchange factor)
- SMAD3 (SMAD family member 3)
- USP34 (ubiquitin specific peptidase 34)
- UBR5 (ubiquitin protein ligase E3 component n-recognin 5)
- TANC2 (tetratricopeptide repeat, ankyrin repeat and coiled-coil containing 2)
- MAP4K4 (mitogen-activated protein kinase kinase kinase kinase 4)
- ABCA1 (ATP binding cassette subfamily A member 1)
- DOCK5 (dedicator of cytokinesis 5)
- GRB10 (growth factor receptor bound protein 10)
- SOD2 (superoxide dismutase 2)
- GPC6 (glypican 6)
- DST (dystonin)
- HSP90AB1 (heat shock protein 90 alpha family class B member 1)
- PCBP2 (poly(rC) binding protein 2)
- ESYT2 (extended synaptotagmin 2)
- PIAS2 (protein inhibitor of activated STAT 2)
- HIPK2 (homeodomain interacting protein kinase 2)
- KDM3A (lysine demethylase 3A)
- HNRNPA1 (heterogeneous nuclear ribonucleoprotein A1)
- FAM20C (FAM20C golgi associated secretory pathway kinase)
- PLOD2 (procollagen-lysine,2-oxoglutarate 5-dioxygenase 2)
- MYO1B (myosin IB)
- OS9 (OS9 endoplasmic reticulum lectin)
- AGAP1 (ArfGAP with GTPase domain, ankyrin repeat and PH domain 1)
- EFNA5 (ephrin A5)
- NRG1 (neuregulin 1)
- NGLY1 (N-glycanase 1)
- ANKRD11 (ankyrin repeat domain 11)
- HIVEP2 (HIVEP zinc finger 2)
- RICTOR (RPTOR independent companion of MTOR complex 2)
- RAD51B (RAD51 paralog B)
- RUNX2 (RUNX family transcription factor 2)
- KDM2A (lysine demethylase 2A)
- YEATS2 (YEATS domain containing 2)
- GOLGA4 (golgin A4)
- DSCAM (DS cell adhesion molecule)
- APP (amyloid beta precursor protein)
- HIF1A (hypoxia inducible factor 1 subunit alpha)
- PSD3 (pleckstrin and Sec7 domain containing 3)
- CDH13 (cadherin 13)
- ANKRD36 (ankyrin repeat domain 36)
- ASPH (aspartate beta-hydroxylase)
- CEP250 (centrosomal protein 250)
- BNIP3L (BCL2 interacting protein 3 like)
- SLC6A6 (solute carrier family 6 member 6)
- PFKP (phosphofructokinase, platelet)
- KYNU (kynureninase)
- NFE2L1 (NFE2 like bZIP transcription factor 1)
- SDK1 (sidekick cell adhesion molecule 1)
- PARP8 (poly(ADP-ribose) polymerase family member 8)
- DPYD (dihydropyrimidine dehydrogenase)
- SLC44A1 (solute carrier family 44 member 1)
- PICALM (phosphatidylinositol binding clathrin assembly protein)
- HNRNPU (heterogeneous nuclear ribonucleoprotein U)
- SETD5 (SET domain containing 5)
- P4HA1 (prolyl 4-hydroxylase subunit alpha 1)
- UBA6 (ubiquitin like modifier activating enzyme 6)
- MACF1 (microtubule actin crosslinking factor 1)
- LRRFIP1 (LRR binding FLII interacting protein 1)
- HERC4 (HECT and RLD domain containing E3 ubiquitin protein ligase 4)
- KMT2C (lysine methyltransferase 2C)
- KTN1 (kinectin 1)
- RAI14 (retinoic acid induced 14)
- ITCH (itchy E3 ubiquitin protein ligase)
- COPA (coat protein complex I subunit alpha)
- PID1 (phosphotyrosine interaction domain containing 1)
- MEF2A (myocyte enhancer factor 2A)
- ITGB1 (integrin subunit beta 1)
- PPFIBP1 (PPFIB scaffold protein 1)
- TNIP1 (TNFAIP3 interacting protein 1)
- TAS2R14 (taste 2 receptor member 14)
- FMNL2 (formin like 2)
- ANGPTL4 (angiopoietin like 4)
- PKM (pyruvate kinase M1/2)
- MAGI2 (membrane associated guanylate kinase, WW and PDZ domain containing 2)
- NPAS2 (neuronal PAS domain protein 2)
- MYOF (myoferlin)
- HELZ (helicase with zinc finger)
- RERE (arginine-glutamic acid dipeptide repeats)
- CSGALNACT1 (chondroitin sulfate N-acetylgalactosaminyltransferase 1)
- CD55 (CD55 molecule (Cromer blood group))
- SRRM2 (serine/arginine repetitive matrix 2)
- WAC (WW domain containing adaptor with coiled-coil)
- MAP2K1 (mitogen-activated protein kinase kinase 1)
- HNRNPA2B1 (heterogeneous nuclear ribonucleoprotein A2/B1)
- DYNC1H1 (dynein cytoplasmic 1 heavy chain 1)
- ZNF638 (zinc finger protein 638)
- CPNE1 (copine 1)
- RPL3 (ribosomal protein L3)

Decreased expression (100):
GAPDH VIM FTL TMSB10 MT2A RPLP1 IER3 EGR1 RPL35A NDRG1 HMGA1 CD44 RPS19 STC1 RPS24 TM4SF1 RPL28 COXFA4L3 RPS6 S100A10 RPS21 GLCCI1 RPLP2 RPL32 RPL36
PHLDA1 TPT1 RPS29 NCOA7 RPL12 RAP1B RPLP0 FTH1 RPL23 RPL11 P4HB TFPI2 HLA-B SPRED2 RPL34 PTMA RPS23 BTG1 S100A6 RPS25 LGALS1 RPS13 BLZF1 TMEM263 RPS16
RPL31 SEMA3A ANXA2 NFKBIZ TIMP1 VDAC1 PTGS2 MYC S100A9 RPL19 LMAN1 RPS11 DDIT3 HSPA5 ABL2 IFITM3 MARCKS EMP1 RPS8 GSTP1 H1-0 RPS15 RPL37 RPL38 RPL9
SLC38A1 CYP1B1 LOC102724023 B2M KLF6 RAB7A ACTG1 LOC112694756 NABP1 EIF1 ARF4 OSMR RPL13A YBX3 RPS5 TNNC1 CCNI PNRC1 RPS14 ATP5F1E PFN1 GNAS UBA52 ATP5MC2 RACK1
